# SEMA4C

Organism: Homo sapiens
Source: CM4AI KOLF21J CRISPRi Gene Perturbation Atlas, Harmonizome

Up-regulated genes (198):
BTBD16, NKPD1, UBE2L6, CMTM5, HBZ, CD14, CCDC63, CBLN3, PCDH7, TGM4, IRAG2, IZUMO3, SLFN13, EPB42, OR5K3, SEC14L1, FFAR4, OR5H2, MUSK, TP53AIP1, C8orf89, ZACN, RBP4, AMER3, REEP5,
KIF4B, PNLIPRP3, TTF2, PNMA8C, CXCR6, S100A5, SLC9C2, SEMA4B, KLK7, SHC3, CST7, GPRC5D, C10orf53, GAB3, RAB30, SLC16A1, MYH13, KIF12, ZNF513, UROC1, C8orf88, ASGR2, COX7B2, HRG, TOMM20L,
KXD1, INSRR, ZBED6, PIWIL3, CTXN3, PRH2, TBPL2, STEAP4, UGGT2, LORICRIN, DNAJC13, SLC23A3, ACOT8, FUT5, TAS2R19, PLA2G4D, TBC1D12, GHRH, ADRB1, OR10A4, RAB29, TESPA1, AIPL1, SNF8, C8G,
CYGB, TGFA, PRDM9, TLR4, NDUFA7, HACD3, SHKBP1, DXO, FAM110D, ADTRP, RNF5, TEX36, FGF10, UPK3BL2, ZNF428, SLC6A3, CPB2, SH2D5, PLIN1, GUCY2F, VCAM1, TCEAL8, ARHGDIB, SPATA31F1, OR52P1,
THSD8, SMTNL1, GAS2L3, IKBKE, DMRTC1B, ERVV-2, PKD2L1, GMFG, NPR3, FOXA2, ENTHD1, MLLT6, TSSK4, CBX8, TREX2, SRPX, HDAC10, GRHL3, PACS2, ARPC5, SRPX2, HSPA12A, EDAR, SHOX2, FBXO39,
MECOM, S100A9, ADAT3, NMBR, CNGA3, MEIG1, AVPR1B, ACSM4, AHSG, TLR1, SULT1E1, OR7C1, PCDHAC2, HMGN1, C8orf74, NRSN2, CILP, ST13, CST6, F2RL2, PRRX1, PI16, SMPX, RGS4, HGD,
RBP7, GNAT3, GAL3ST2, EPN3, FAM161A, ZNF648, LRRC25, SCNN1G, RLBP1, OR3A1, LY6S, CIAO2A, MYEOV, LIPJ, ERO1B, LIX1, STARD10, PCDHGB2, NAE1, TCHH, MCF2L2, PSG3, ATG4B, BLNK, TAS2R1,
SLC36A2, THG1L, EZHIP, SERPINB7, SOX18, CFC1, OR2L2, APOC2, CHTF18, SLC39A12, CDH17, ERMN, BTG4, AMDHD1, CX3CL1, TAS1R1, ZDBF2, SPI1, OR6F1, BCL10, ITGB2, KCNS2, OR1L8
